Gene list: Theophylline-225 mg/kg in Water-Rat-Heart-5d
Species: Rattus norvegicus
Database: Enrichr library DrugMatrix
Set type: genes differentially expressed in rat or human cells and tissues after a compound
Resource: https://ntp.niehs.nih.gov/drugmatrix/

Up-regulated or higher (272):
Eln, Cav1, Pkd2, Col5a1, Tmem252, P4hb, Psmd2, Xirp1, Icam1, Dab2ip, Glul, Timp4, Slc6a18, Btf3, Sema6b, Tfam, Gnb1, Pfdn2, Pdlim3, Tnf, Tubb5, Kmt2b, Scn1b, Cnot8, C20h6orf136,
RGD1561181, Capn15, Popdc2, Ppm1f, Nol3, Tln1, Tacr1, Dsp, Tpt1, Git1, Cox10, Cops9, Herpud1, Ivns1abp, Ppfibp1, Mmp2, Maf, Ubr4, St3gal5, Nlgn2, Cstb, Hspb6, Arid2, Adprhl1, F3,
Ciapin1, Sorbs1, Mdh2, Plekhf1, LOC100125365, Gsta2, Pabir1, Lmcd1, Postn, Gpx3, Efr3a, Klf15, Ifngr1, Map2k5, Gadd45a, Chst10, Tns1, Tnrc6a, Pola2, Pdk4, Sult1a1, Mgp, Ttn, Gstp1, Trim63,
Ltbp4, Ctdsp1, Tsc22d1, Vamp2, Zeb1, Ppp1ca, Penk, Sert1, Ccr5, Mfge8, Stat3, Lrp1, Atp5mc1, Hipk1, Mylk3, Src, Gpcpd1, Btbd10, Sesn1, Faap24, Mfn2, C1qc, Bri3, Vegfa, Ramp2,
Ibsp, Hmga2, Slc2a4, Emc6, Mfap5, Fkbp1a, Zdhhc4, Ptgr1, Nedd4, Atp6v0e2, Pts, Banf1, S100a4, Ctsd, Mbd3, Abtb2, Gldc, Htra3, Orm1, Plat, Rab11b, Tcf4, Vipr1, Atp5f1c, Adora3,
Qki, Hrk, Gatad2b, Dusp7, Abra, Lmod2, Ciao2b, Ugp2, Cdc42ep4, Ube2g2, Clpx, Ghdc, Nfe2l1, Kcna5, Papss1, Thada, Gda, Foxa3, Egln1, Uqcrh, Maf1, Sec31a, Khk, Rnf114, Fam107a,
Clic2, Srsf5, Prdx2, Arrdc2, Tsc22d3, Atp5mc3, Col6a3, Slc25a4, Ndufs2, Dusp2, Hrc, Kcnk3, Ndufa3, Nisch, Col4a5, Arhgap21, Psmd3, Fkbp5, Sptbn1, Khdc4, Tob2, Spry1, R3hdm2, Atf3, Enc1,
Ppargc1a, Usp2, Serpini2, Isg20l1, Rhoc, Tnfrsf12a, Atp5f1a, Clu, Mypn, Eif4g2, Timm8a1, Resf1, Kcnt1, Cspg4, Pcsk7, Med1, Dot1l, Kcna2, Myadm, Vegfb, Inhbe, Glod5, Slc4a1ap, Bsg, Ucp2,
Ndufb11, Obscn, Cd63, Hrg, Ppp4r3a, Baat, Pklr, Sars1, Klf9, Mob4, Scn4a, Ehd4, Ube2j2, Mag, S100b, Pecr, Bach1, Bag3, Flna, Pfkm, Gpc1, Itga7, Per1, Pdk2, Mrps5,
Dennd5a, Araf, Slc7a9, Kti12, Selenop, Pip5k1c, Ccdc80, Perp, Brd2, Aldh6a1, Cdv3l1, Clcn1, Nptxr, Rfx7, Dcn, Map1a, Esam, Irf9, Hk1, Nrbp1, Wipf3, Vps51, Adra1b, Psmd11, Cdkn1a,
Wbp2, Slc7a6, Golga4, Zfand6, Hand1, Pcyt1a, Man1c1, Klc1, Gbe1, Alpk3, Csde1, Rai14, Pcmtd2, Pnpla2, Smad5, Tcp11l2, Tgm2, Pde4dip, Acadvl, Tmed2, Vim, Dapk1

Down-regulated or lower (328):
Cox17, Ckap5, Ppp1r14c, Decr1, Os9, Ankrd9, Bckdhb, Ccdc47, Slc25a3, Mrpl28, Mrps12, Ldhb, Zfp36l1, Nup153, Popdc1, Pacsin2, Pitpnb, Id1, Cx3cl1, Prph, Rtl8a, Rabl6, Cxxc5, Myl3, Irf2bpl,
Ppp1cb, Nt5e, Pcca, Rack1, Klf4, Cpt1b, Hikeshi, Cenatac, Hadh, Gspt1, Acaa2, Gpbp1, Mtus1, Col4a1, Rpl12, Ndufa5, Comt, Fhl2, Ndrg4, Tnni3k, Cog3, Rps3a, Ckm, Acta1, Pmpca,
Apoo, Ikzf5, Rps10, Tle5, Ankrd10, Eif2s1, Rpl32, Anxa1, Zfx, Ppp1r3c, Psmb3, Mrps30, Nrep, Rxrg, Cln8, Tmem80, Mrps9, Rbpms2, Rhot1, Ybx1, Trim72, Plk2, Alas2, Smpd1, Txn1,
Nme2, Lrpprc, Plpp7, Churc1, Ankmy2, Bpgm, Swi5, Rpl23, Mrps16, Serbp1, Emc10, Sdhb, Dkk3, Sorbs2, Chkb, Mmp15, Efnb3, Aldh3a2, Pccb, Fahd2a, Ints14, Hhatl, Tppp3, Ccdc141, Ehd2,
Rd3l, Mccc1, Nfe2l2, Agrn, Hmgn3, Tspan3, Ndufb8, Mlip, H1f0, Hadhb, Trim35, Txnip, Rpl39, Alkbh3, Cavin1, Rtcb, Ldb3, Pgam1, Rpl10a, Pdia3, Puf60, Psma4, Ldha, Fth1, Cox7a2l,
U2surp-ps1, Rpl6, Tbca, Plec, Calm3, Kcnj8, Wsb2, Slc35f5, Rps11, Pln, Apln, Ltap1, Ackr3, Sh3bgr, Tie1, Pyroxd2, Spop, Ak3, Rrp7a, Emc2, Akt1, Selenow, Dlc1, Ndufb10, Rps6,
Nnt, Tlnrd1, Ier2, Echdc2, Urod, Ugdh, Klhl41, Eci3, Acads, Pfdn5, Cisd1, Hspe1, Vdac3, Prdx1, Tmem38a, Rnf7, Nit2, Hnrnpk, Lrrfip2, Pofut2, Serp1, Snx2, Rpl29, Vdac2, Sod1,
Cox18, Id3, Cavin3, Arl2bp, Sparcl1, Cox7b, Ndufb5, Hspa8, Mrpl17, Eef1b2, Dusp3, Bud31, Zfp330, Hprt1, Macrod1, Prps1, Sod2, Mrfap1, Kansl2, Dmac2, Tmem175, Sparc, Acat1, Cfl1, Mavs,
Hopx, Dram2, Dcxr, Mpc1, Rsad2, Cpd, Cops6, Tcp1, Acta2, Tfrc, Fbxw5, Igfbp5, Sdcbp, Fmc1, Btbd1, Ptpa, Casq2, Polr2f, Samm50, Ldhal1, Cs, Msmo1, Shb, Ola1, Acadm,
Psmb7, Akr1b1, Scn7a, Immt, Timm23, Sypl1, Spink8, Sccpdh, Arf4, Hspb8, Ndufv2, Rbis, Mef2a, Dnpep, Fads3, Rnpep, S100a1, Bola1, Hspa5, Ndufb7, Mgat3, Acadl, Raly, Ccl6, Fos,
Dusp5, Rbm4b, Furin, Uqcrc2, Fabp4, Atp5po, Bpnt1, Hnrnpm, Timm10, Mrps28, Casq1, Osbpl9, Cog2, Dynll1, Eif4e, Pacc1, Mrps23, Mrpl21, Kgd4, Mrps7, Psme2, Hmgn1, Cycs, Ppm1a, Psma5,
Fh, Cpt2, Depp1, Slc16a1, Akr1a1, Arl6ip5, Sgcb, Itm2c, Tmem14c, G0s2, Retsat, St3gal6, Tspan12, Ndufs7, Atp5pb, Phb2, Esd, Doc2g, Rcan2, RT1-DMb, Dpagt1, Actr10, Rgs2, Chmp5, Tnni3,
Fblim1, Rpsa, Rangrf, Bzw2, Fitm1, Cltc, Rpl10, Sbk1, Cfap20, Zbtb7a, Mybpc3, Fhl1, Ccng1, Akap17a, Gja1, Micos10, Pgk1, Tmem50b, Nap1l4, Rrad, Lamtor2, Tubb4b, Cd48, Rps19, Tceal8,
Plekhg5, Mrps11, Apoe
